# MAPK14 knockdown 96h A549

Organism: Homo sapiens
Source: Enrichr library L1000 Kinase and GPCR Perturbations
Set type: genes differentially expressed after knockdown, knockout, mutation or overexpression of the named gene
Resource: https://clue.io/

Up-regulated or higher (300):
LRRC3, IFNW1, ESS2, MAU2, ZNF668, PCDHB6, ZNF613, KLF8, SNAPC4, PVT1, GAB1, APAF1, EEA1, CHST5, SMG7-AS1, PSG1, BCL2L10, AQP1, H4C2, FEZF2, STN1, HRG, MOCS3, ENTREP2, GRM5,
HTR2A, SIRT4, CABP2, TRIM27, ZNF484, KRT8, H4C4, CIDEA, LLPH, VAV2, TMPRSS6, GABARAPL3, NR2E3, SATB1, TXNRD1, PPIL2, C22orf46P, MMP27, TBR1, RLN2, KRT83, JPH2, DNAH3, MAP1A, RABEP2,
LRRC37BP1, ZNF79, NECAB2, F11R, ZNF154, NEU3, URB1, HIGD1B, CCR3, GPR173, KCNJ5, GFOD2, ICAM1, GRIN1, OPRK1, ZXDC, LTF, H2BC21, FBXW10B, STXBP5L, SLC2A4, ARSD, MBD5, GRIK4, CASQ2,
LATS1, CHML, TBC1D2B, SMUG1, ZNF407, OR2F1, HESX1, PCDHGA3, ETV3, CHRNA4, BEST2, DDX23, ADRB3, ZC4H2, LOC729164, ISG20L2, ARMC9, PPP1R14D, TYMP, MC2R, INSIG1, GNGT1, SPDEF, IFNA6, CRYZL1,
GPLD1, CSF1, CRYGA, TRMU, NPHP1, NR4A1, REM1, CCNP, PLEKHA8P1, IL12RB1, TXNRD2, NIPAL3, OR3A1, SLC12A3, CCL1, EML2, CATR1, ZNF778, CAMKV, POU3F1, LTB4R2, ATP7A, DRP2, ZNF556, FAM186A,
ANGPT2, ZXDB, GPR21, BLZF1, GEMIN7, TBX4, DRICH1, SLC15A3, SSH3, BOK, ASCL3, POU6F2, DTX3, DOP1A, ITGAM, BMP3, CTAGE11P, RNF185, ASIC2, DRD2, ZNF446, TONSL, EIF5B, BMP8A, SP3P,
GPR68, OR3A2, LINC03124, RAB20, SNX1, CDK6, CCDC40, SAA4, POM121L2, ALX3, GCK, PKNOX1, C3orf36, TGS1, ZNF614, RARG, ART1, MED31, SLC7A4, CCDC82, LRRC15, TRIM14, TTYH1, TRPM1, ZNF460,
SRD5A3, SUGP1, SIGLEC8, CDIP1, BRINP3, TPO, OR7A10, NRAP, LOC100130741, KIR2DS4, CACNA1B, TBC1D29P, FBXO22, GJA9, PDE1C, HECW1, H2AC4, LOC400084, MAPK8IP2, CCDC57, RHO, DGCR5, KANK1, DELE1, OTOR,
ITPKA, BFSP2, N4BP1, S100A1, ANO2, MYO7A, EPX, PCBD1, JAK3, BTK, NIPAL2, CRHR1, CSF3, TRIM26, TRAP1, CCL11, TUB, PROP1, RPA4, HRH2, POFUT2, GRM8, RFPL1S, THRA, MAP3K11,
KRT33B, SLC6A7, SLC22A13, NPY2R, PLXNB3, UCP1, REXO4, NUS1P3, LINC01558, CABP5, SYT12, TACR1, GCKR, NXPH3, INSRR, OPRD1, MLLT3, MED25, SAA3P, OXCT2, OR11A1, EDC3, H3C12, DNAH17, CACNA1G,
MYCNOS, NTSR2, TMSB4Y, PAFAH2, TAF1, OSGIN2, SSTR3, DISC1, VAC14, PCDHGA1, FOXC2, C19orf73, FLJ13224, CCNJL, MC3R, SCRN3, UCHL5, NCKIPSD, LCOR, GNAT1, HR44, PDZD7, PPIAL4A, PRDM14, LOXL3,
CACNA1E, GABRA3, WIF1, NR5A1, EPS15L1, LOC100288594, SLC9A2, TRIP11, TAS2R7, TBX5, PRO2964, ATAT1, CNOT4, XCR1, SLC22A7, CCKAR, RCVRN, AGAP2, OSBPL7, CROCCP3, CALCR, PDX1, DDX19A, EPS8L1, GNPTAB

Down-regulated or lower (300):
ABCB11, ABRAXAS2, ACTL7B, ADAM19, ADAM20, ADNP2, AGA, AKAP4, ANK2, ANKHD1, ANKRD10, AOC2, APOBEC1, AQP4, ARHGAP11A, ARHGAP19, ARHGEF11, ASB1, ATF6B, ATG16L1, ATP6V0A2, ATP6V0A4, ATR, AURKA, B3GALT1,
B3GAT3, BBIP1, BCCIP, BCOR, BIRC5, BLMH, BORCS6, BRDT, C1orf174, CACYBP, CATSPERZ, CCDC7, CD101, CD151, CD5L, CDC14B, CDC20, CDC25A, CDC7, CDK1, CENPM, CENPN, CEP76, CHPF, CHRNA10,
CHUK, CLCC1, CLCN1, CLCNKB, CNOT8, COPS3, CORO7, CSNK1G2, CUL2, CUZD1, CYFIP2, CYP2A7P1, DCAF15, DCLK2, DDX28, DEFB126, DEPDC1, DHX8, DLGAP5, DLX6, DPF3, DTX2, DZIP3, EDNRB, EFHD2,
ELAC1, EMC1, ERAL1, EXOSC9, FAM66D, FANCA, FANCI, FASTKD2, FBXO24, FCN2, FGF17, FGF2, FLJ11710, FLOT2, FNDC11, FNDC8, FOXL1, FOXP3, FUBP3, FXYD2, GGA2, GLMN, GLP1R, GMEB1, GPATCH3,
GTSE1, GUCA1B, HABP4, HAGH, HAS2, HBS1L, HNRNPL, HSPA8, HTR7, IBA57, IGH, INSL6, IRGC, ITFG2, IZUMO4, KALRN, KAT5, KATNA1, KCMF1, KCNA4, KCTD9, KDM3B, KIAA0586, KIF20B, KREMEN2,
LETM1, LMF2, LOC100507284, LOC399491, LOC79999, LPAL2, LRRC75B, LSM3, LSM4, MAGEB4, MAP3K4, MAP7D3, MCM5, METAP1, METTL1, MIA3, MIF, MIS18A, MLEC, MLLT10, MORC4, MPHOSPH9, MRPS34, MSH6, MTHFR,
MTSS2, MYO6, MYOC, NAA16, NAGLU, NAIP, NCAPG2, NCAPH2, NCOA3, NELFA, NFE2L1, NIN, NISCH, NKTR, NOL12, NPHS1, NPLOC4, NRF1, NRXN1, NUP155, OCLM, OGFOD2, OR5I1, ORC3, OXR1,
P2RY10, PAN2, PAPOLA, PAPSS2, PARD3, PARP6, PAX9, PCDHGA11, PCNA, PDGFRA, PGK2, PHF7, PIK3C2G, PLA2G4A, PLK4, PLOD1, POLDIP3, POLR2D, POLR2L, POLR3D, POLR3F, POP7, PPEF1, PPRC1, PREB,
PRKCSH, PRM1, PRMT1, PRRX2, PSMA3, PSMD12, PSPN, PTPRG, PUF60, PXMP2, QRICH1, RAB11FIP5, RAB28, RAB2A, RAB40C, RAN, RBM14, RBM26, RFC2, RFX2, RGN, RNPEPL1, RNPS1, RPA1, RPL13,
RPL13A, RPL18, RPL19, RPN1, RPS10, RPS19, RPS29, RUFY2, RXYLT1, S100A6, SACS, SAV1, SCIN, SETBP1, SGPL1, SHCBP1L, SIGLEC7, SIM1, SIRT1, SLBP, SLC16A5, SLC1A2, SLC22A6, SLC25A11, SLC35A1,
SLC37A4, SLK, SMC4, SPACA1, SPAG5, SPATA31C2, SPHK2, SRSF10, STIL, STK39, SUMO2, SUV39H1, SVEP1, SYNGR3, TAOK2, TCP1, TIAL1, TLE4, TM9SF3, TMEM127, TMEM212, TNNI3K, TNP1, TOLLIP, TOR1AIP1,
TPT1, TRAIP, TRPM6, TSSC4, TUBA1C, TUBA3C, TUBA8, UBE4A, UBOX5, UBTD1, UCP3, USP33, USP7, VWA7, WAPL, WDR1, WFDC8, WNT8B, WSB2, XPO4, XRCC6, ZC3H7B, ZCWPW1, ZNF217, ZNF292
